Organism: Mus musculus
Source: Enrichr library Aging Perturbations from GEO
Set type: genes differentially expressed between older and younger samples
Resource: http://www.ncbi.nlm.nih.gov/geo/

Up-regulated or higher (274):
Chac1, Chst1, Sif1, Casq1, Phf5a, Mif, Cd63, Rpl27a, Ddit4l, Scara3, Anapc5, Loricrin, Scn4b, Tomm7, Zfand3, Pgam2, Nrdc, Myom2, Atp5f1c, Pfkm, Ckb, Ndufa6, Atp1b1, Park7, Hbb-bt,
Rplp1, Tcap, Mt1, Apoe, Mgst2, Aamdc, S100a6, Tpbgl, Xirp2, Pygm, Rpl41, Krt14, Krtcap2, Ndufs6, Ampd1, Rragc, Eif3f, Mlf1, 2310002L09Rik, Krt10, Rpl37, Retreg1, Tmem256, Cygb, Anapc13,
Cox17, Pptc7, Tbca, Actn3, Cyp2e1, Rps5, Ppp1r27, C2, Plekhb1, Rps13, Inmt, Serping1, Rpl38, Myh4, Igfbp4, Pfdn2, Uqcr10, Tmem38a, Hint2, Sun2, Tnnc2, Eef1g, Rpl26, Sar1b, Ahnak,
Rpl39, Ifitm3, Nrap, Hba-a1, Hsd11b1, Ndufa2, mt-Nd6, Rps2, Myl1, Ets2, Cbfb, Rps21, Plin4, Mybpc1, Rnu6, Actn2, Rtn2, Fhl1, Coxfa4, Tnnt3, Pomp, H2-Ab1, Tpm2, Serpinf1, Rpl35,
Rpl23, Ttn, Psap, Prpf19, Atp5pf, Tcea3, Hbb-bs, Pvalb, Hrc, Mb, Retnla, Pfn2, Rps9, Rps11, Cd74, Mfge8, Mmp2, Atp2a1, Pdlim3, Atp6ap1, 2610016A17Rik, Spcs1, Trim54, Mylk2, Rps14,
Ckm, Des, Cdo1, Rpl24, Cfd, Rps12, Sncg, H2-Eb1, Dpt, Uaca, Nnmt, Mustn1, Flnc, Rps7, Ubb, Ankrd23, Bag3, Dcn, Cfp, Tmem182, Lgals3, Serpinb6a, Rpl10a, Scd1, Hspb8,
Abra, Gm6988, Acta1, Rpl12, B2m, Polr2l, Pde4dip, Ca3, Herpud1, Eef1a2, Asb2, Aebp1, Ipo13, Gas6, Tpi1, Myadml2, Rpl32, Nme2, Mybpc2, Ndufa3, Tmem147, Ndufb8, Agl, Timm17a, Hmgn3,
Tnni2, Oat, Rpl36al, Rpl36a, Uqcr11, Ly6a, Cops9, Atp5mc3, Ckmt2, Cryab, Rpl27, Phkg1, Uqcc2, Emp1, Eno3, Gm14964, Igfbp5, Adss1, Klhl41, Cox6a2, Mrpl53, Rplp2, Hspb6, Ak1, Rps8, Rps15,
Tmod4, Chchd1, Cox6c, Klhl21, Bgn, Ky, H1f2, Timp2, Rps10, Pgm2, Rps27l, Mettl21c, Ndufb3, Laptm5, Neat1, Med10, Rpl31, Cyb5a, Clip4, Xbp1, Gstp2, Rps26, Gpc1, Rps24, Dnajb1,
2310033F14Rik, Neu2, Vdac1, Rps19, Rpl3l, Csrp3, Neurl1a, Mrpl12, Pkia, Adipoq, Lyz1, Cmya5, Ubl5, Myom1, Ndufa5, Rpl9, Sec61g, Lep, Mgst3, Myh1, P4hb, Got2, Ryr1, Serpine2, Nctc1,
Ndrg2, Perm1, Arln, Rpl34, Pfdn5, Mylpf, Trf, Fabp3, Pi16, Gm10029, Ubb-ps, Rps4x, Myoz1, Abcb4, Ppp3cb, Rps29, Snrpd2, Fxyd6, Ndufa13, Cacng1, Cox6b1, Cyp2b10, Trim72

Down-regulated or lower (326):
2010004M13Rik, Aacs, Aatk, Abcd3, Abhd17a, Acaa1a, Acaa1b, Acaa2, Acacb, Acadl, Acadvl, Acbd4, Acin1, Acly, Aco2, Acot11, Acsl1, Acsl5, Acss1, Acss2, Adissp, Afg1l, Agpat2, Ahcyl1, Aifm2,
Ak3, Akr1b10, Alad, Alas1, Aldh1a7, Aldh2, Aldh4a1, Aldh6a1, Aldoa, Anxa2, Aplp2, Apmap, Apoc1, Aqp1, Asns, Aspg, Atf5, Atox1, Atp1a2, Atp1b3, Atp2a2, Atp5f1a, Atp5f1b, Atp5f1d, Atp5mf,
Atp5po, Atp6v0e, Atp6v1e1, BC029214, Bckdha, Bckdk, Bhlhe40, Bkgd, Bscl2, C030006K11Rik, Capns1, Carhsp1, Cat, Cav1, Ccs, Cd81, Cebpb, Cenpb, Cers2, Ces1d, Ces1f, Chkb, Chpt1, Cidea, Cidec,
Cish, Coa3, Coasy, Col4a1, Coq10a, Coq6, Coq9, Cox5a, Cox5b, Cox6a1, Cox7a1, Cpt2, Cs, Ctsb, Cyb5b, Cyc1, D8Ertd738e, Dag1, Dbi, Dbp, Dgat2, Dhrs7, Dhrs7b, Dlst, Dtnbp1,
Dynlt3, Ech1, Echs1, Eci1, Eci2, Eef1a1, Egr1, Eif1, Eif4a1, Eif4ebp1, Elovl5, Elovl6, Eno1, Eno1b, Etfa, Etfb, Etfdh, Fabp4, Fah, Fars2, Fasn, Fcgrt, Ffar3, Ffar4, Fh1,
Fth1, G0s2, G6pdx, Gadd45g, Gapdh, Gatd3a, Gde1, Ghitm, Ginm1, Gja1, Glul, Cycs, Gm5069, Gm6548, Gpd1, Gpd2, Gpi1, Gpx4, Gpx8, Grsf1, Gsto1, Gstz1, Hadh, Hadhb, Hibadh,
Hsd17b12, Hsd17b4, Hsd17b8, Hsd3b7, Hspa9, Hspd1, Idh1, Idh2, Idh3a, Idh3b, Idh3g, Ifi27, Immp2l, Inafm2, Isca1, Iscu, Itpk1, Klf9, Kng1, Kng2, Lamp1, Letmd1, Lipa, Lncbate10, Lpl,
Lrp10, Mcrip2, Mdh2, Mecr, Mgll, Miga2, Mknk2, Mlf2, Mrap, Mrpl2, Mrpl30, Mrpl34, Mrpl38, Mrpl54, mt-Atp6, mt-Co2, mt-Cytb, mt-Nd1, mt-Nd4, mt-Nd4l, Mtch1, Myl2, Myl3, Myl6, Nadk,
Ndn, Ndufa1, Ndufa10, Ndufa12, Ndufa7, Ndufa8, Ndufa9, Ndufab1, Ndufb5, Ndufb6, Ndufb9, Ndufc1, Ndufs2, Ndufs3, Ndufs4, Ndufs7, Ndufs8, Ndufv1, Nrp1, Nudt18, Nudt7, Ogdh, Orm1, Ormdl3, Oxld1,
P2rx5, Pank1, Parm1, Pcbp2, Pcca, Pck1, Pcyox1, Pdha1, Pdhb, Pex19, Pfkl, Pgk1, Pgp, Pi4ka, Pik3r1, Pkm, Plin2, Pmpcb, Pnpla2, Pnpla3, Poldip2, Pon1, Pparg, Ppargc1b, Ppia,
Ppif, Ppm1a, Ppm1m, Ppp1r1a, Ppp1r3b, Ppp2ca, Prdx3, Prelid3b, Prkaca, Prkar2b, Prnp, Prxl2a, Psmb7, Psme1, Ptp4a1, Pttg1ip, Pygl, Rab5if, Rab6b, Retsat, Rgcc, Rhob, Rmdn3, Rn18s, Rras,
Rsph3a, Sbk1, Sdhb, Sdhc, Sdhd, Sdr39u1, Sema4a, Sfxn1, Slc25a1, Slc25a19, Slc25a20, Slc25a33, Slc25a39, Slc25a44, Slc2a4, Snx10, Acat2, Sod2, Sort1, Sparc, Ssr2, Stxbp2, Suclg1, Taldo1, Me1,
Tecr, Thrsp, Tmbim6, Tmem184b, Tmem205, Tmem223, Tmem242, Tmem254, Tmem79, Tnnc1, Tnnt1, Tpm3, Trap1, Tspo, Tubb4b, Tufm, Ucp1, Uqcrc1, Uqcrc2, Uqcrh, Urod, Vps28, Vti1b, Ypel3, Ywhab,
Ywhag

Gene set: Mouse brown fat 5 months vs 24 months GSE25325 aging:284
Study: GSE25325
